# Methotrexate_CHP-212

Organism: Homo sapiens
Source: Harmonizome dataset Tahoe Therapeutics Tahoe 100M Perturbation Atlas
Set type: drug perturbation
Association: gene-drug perturbation associations by differential expression of gene following drug perturbation
Measurement: gene expression by RNA-seq

Methotrexate perturbation in CHP-212 cell line (Tahoe Therapeutics)

Increased expression (100):
- HSP90AB1 (heat shock protein 90 alpha family class B member 1)
- DDX1 (DEAD-box helicase 1)
- PCBP2 (poly(rC) binding protein 2)
- AKAP12 (A-kinase anchoring protein 12)
- PLAT (plasminogen activator, tissue type)
- COL3A1 (collagen type III alpha 1 chain)
- SPTBN1 (spectrin beta, non-erythrocytic 1)
- EEF2 (eukaryotic translation elongation factor 2)
- LUC7L3 (LUC7 like 3 pre-mRNA splicing factor)
- HNRNPU (heterogeneous nuclear ribonucleoprotein U)
- MYH9 (myosin heavy chain 9)
- NRG1 (neuregulin 1)
- SEPTIN9 (septin 9)
- DST (dystonin)
- FAM13A (family with sequence similarity 13 member A)
- NPM1 (nucleophosmin 1)
- EXT1 (exostosin glycosyltransferase 1)
- KDM3A (lysine demethylase 3A)
- FNDC3B (fibronectin type III domain containing 3B)
- SETD5 (SET domain containing 5)
- NAMPT (nicotinamide phosphoribosyltransferase)
- APP (amyloid beta precursor protein)
- PGK1 (phosphoglycerate kinase 1)
- DNAJC5 (DnaJ heat shock protein family (Hsp40) member C5)
- DPH6 (diphthamine biosynthesis 6)
- CEMIP (cell migration inducing hyaluronidase 1)
- NFE2L1 (NFE2 like bZIP transcription factor 1)
- SCD (stearoyl-CoA desaturase)
- MSI2 (musashi RNA binding protein 2)
- PKM (pyruvate kinase M1/2)
- TRIB2 (tribbles pseudokinase 2)
- NAP1L1 (nucleosome assembly protein 1 like 1)
- PALM2AKAP2 (PALM2 and AKAP2 fusion)
- STC1 (stanniocalcin 1)
- PTMA (prothymosin alpha)
- HSP90AA1 (heat shock protein 90 alpha family class A member 1)
- RPL3 (ribosomal protein L3)
- AKT3 (AKT serine/threonine kinase 3)
- ENO1 (enolase 1)
- TTC3 (tetratricopeptide repeat domain 3)
- FMN1 (formin 1)
- MAP3K1 (mitogen-activated protein kinase kinase kinase 1)
- EIF3A (eukaryotic translation initiation factor 3 subunit A)
- NRIP1 (nuclear receptor interacting protein 1)
- LSAMP (limbic system associated membrane protein)
- HNRNPA1 (heterogeneous nuclear ribonucleoprotein A1)
- CPED1 (cadherin like and PC-esterase domain containing 1)
- RPS18 (ribosomal protein S18)
- MYCN (MYCN proto-oncogene, bHLH transcription factor)
- ZSWIM6 (zinc finger SWIM-type containing 6)
- PRRC2C (proline rich coiled-coil 2C)
- CTNNA1 (catenin alpha 1)
- MACF1 (microtubule actin crosslinking factor 1)
- SET (SET nuclear proto-oncogene)
- PPP1R12A (protein phosphatase 1 regulatory subunit 12A)
- RBM33 (RNA binding motif protein 33)
- TCF7L2 (transcription factor 7 like 2)
- SRSF1 (serine and arginine rich splicing factor 1)
- HNRNPDL (heterogeneous nuclear ribonucleoprotein D like)
- LIMCH1 (LIM and calponin homology domains 1)
- TPM3 (tropomyosin 3)
- MBNL2 (muscleblind like splicing regulator 2)
- CAMKMT (calmodulin-lysine N-methyltransferase)
- SOX9 (SRY-box transcription factor 9)
- SLC25A37 (solute carrier family 25 member 37)
- ZNF148 (zinc finger protein 148)
- BNIP3 (BCL2 interacting protein 3)
- HELZ (helicase with zinc finger)
- TPR (translocated promoter region, nuclear basket protein)
- GNPDA1 (glucosamine-6-phosphate deaminase 1)
- COL4A1 (collagen type IV alpha 1 chain)
- GPC5 (glypican 5)
- NALF1 (NALCN channel auxiliary factor 1)
- LMNA (lamin A/C)
- CD46 (CD46 molecule)
- VAT1 (vesicle amine transport 1)
- EGLN1 (egl-9 family hypoxia inducible factor 1)
- DSCAM (DS cell adhesion molecule)
- XPO1 (exportin 1)
- SLITRK6 (SLIT and NTRK like family member 6)
- CCNY (cyclin Y)
- SLC2A3 (solute carrier family 2 member 3)
- UACA (uveal autoantigen with coiled-coil domains and ankyrin repeats)
- WDR43 (WD repeat domain 43)
- SMAD9 (SMAD family member 9)
- PHLDA1 (pleckstrin homology like domain family A member 1)
- VCAN (versican)
- SRRM2 (serine/arginine repetitive matrix 2)
- ARID5B (AT-rich interaction domain 5B)
- KMT2E (lysine methyltransferase 2E (inactive))
- PNISR (PNN interacting serine and arginine rich protein)
- MCL1 (MCL1 apoptosis regulator, BCL2 family member)
- PPP1R9B (protein phosphatase 1 regulatory subunit 9B)
- SMAD3 (SMAD family member 3)
- CELF1 (CUGBP Elav-like family member 1)
- ENAH (ENAH actin regulator)
- PLCB1 (phospholipase C beta 1)
- MMP2 (matrix metallopeptidase 2)
- PDLIM5 (PDZ and LIM domain 5)
- VGLL4 (vestigial like family member 4)

Decreased expression (100):
- IGF2 (insulin like growth factor 2)
- GAPDH (glyceraldehyde-3-phosphate dehydrogenase)
- SYT1 (synaptotagmin 1)
- HSPA5 (heat shock protein family A (Hsp70) member 5)
- RPS24 (ribosomal protein S24)
- P4HB (prolyl 4-hydroxylase subunit beta)
- IER3 (immediate early response 3)
- ACTG1 (actin gamma 1)
- RPS6 (ribosomal protein S6)
- RPL35A (ribosomal protein L35a)
- TMSB10 (thymosin beta 10)
- PTPRD (protein tyrosine phosphatase receptor type D)
- SLC38A2 (solute carrier family 38 member 2)
- PABPC1 (poly(A) binding protein cytoplasmic 1)
- TPT1 (tumor protein, translationally-controlled 1)
- PCBP3 (poly(rC) binding protein 3)
- RPS19 (ribosomal protein S19)
- HAND2 (heart and neural crest derivatives expressed 2)
- NDRG1 (N-myc downstream regulated 1)
- RPLP1 (ribosomal protein lateral stalk subunit P1)
- RPL23 (ribosomal protein L23)
- MBD5 (methyl-CpG binding domain protein 5)
- NCAM2 (neural cell adhesion molecule 2)
- ARPC2 (actin related protein 2/3 complex subunit 2)
- RBPJ (recombination signal binding protein for immunoglobulin kappa J region)
- RPLP0 (ribosomal protein lateral stalk subunit P0)
- TENT5A (terminal nucleotidyltransferase 5A)
- DNAH14 (dynein axonemal heavy chain 14)
- BPTF (bromodomain PHD finger transcription factor)
- LINGO2 (leucine rich repeat and Ig domain containing 2)
- PCDH9 (protocadherin 9)
- BCAS3 (BCAS3 microtubule associated cell migration factor)
- S100A10 (S100 calcium binding protein A10)
- FBXL20 (F-box and leucine rich repeat protein 20)
- PDE3A (phosphodiesterase 3A)
- S100A6 (S100 calcium binding protein A6)
- PTPRK (protein tyrosine phosphatase receptor type K)
- PPM1D (protein phosphatase, Mg2+/Mn2+ dependent 1D)
- SBF2 (SET binding factor 2)
- RPL32 (ribosomal protein L32)
- STAT3 (signal transducer and activator of transcription 3)
- PIK3C2A (phosphatidylinositol-4-phosphate 3-kinase catalytic subunit type 2 alpha)
- SLC7A11 (solute carrier family 7 member 11)
- BICD1 (BICD cargo adaptor 1)
- PDIA3 (protein disulfide isomerase family A member 3)
- RPL34 (ribosomal protein L34)
- SPARC (secreted protein acidic and cysteine rich)
- RPS21 (ribosomal protein S21)
- CTDSPL2 (CTD small phosphatase like 2)
- FTL (ferritin light chain)
- ASPH (aspartate beta-hydroxylase)
- RPS29 (ribosomal protein S29)
- DSTN (destrin, actin depolymerizing factor)
- MEF2A (myocyte enhancer factor 2A)
- OGA (O-GlcNAcase)
- H3-3B (H3.3 histone B)
- CFDP1 (chromatin remodeling protein CFDP1)
- RPL38 (ribosomal protein L38)
- PAXBP1 (PAX3 and PAX7 binding protein 1)
- RPS16 (ribosomal protein S16)
- FNIP1 (folliculin interacting protein 1)
- TNRC6C (trinucleotide repeat containing adaptor 6C)
- RPS11 (ribosomal protein S11)
- REV3L (REV3 like, DNA directed polymerase zeta catalytic subunit)
- ARF4 (ARF GTPase 4)
- RPS14 (ribosomal protein S14)
- RPS8 (ribosomal protein S8)
- RHOA (ras homolog family member A)
- LOC102724023 (glutamine amidotransferase class 1 domain containing 3B)
- RPL26 (ribosomal protein L26)
- ECPAS (Ecm29 proteasome adaptor and scaffold)
- RPL19 (ribosomal protein L19)
- GPRC5A (G protein-coupled receptor class C group 5 member A)
- POGZ (pogo transposable element derived with ZNF domain)
- CAMK2D (calcium/calmodulin dependent protein kinase II delta)
- RIC1 (RIC1 partner of RAB6A GEF complex)
- POLR2A (RNA polymerase II subunit A)
- CDK12 (cyclin dependent kinase 12)
- KDM2A (lysine demethylase 2A)
- EXOC4 (exocyst complex component 4)
- S100A9 (S100 calcium binding protein A9)
- TAX1BP1 (Tax1 binding protein 1)
- RIGI (RNA sensor RIG-I)
- ZNF407 (zinc finger protein 407)
- LMO7 (LIM domain 7)
- P4HA1 (prolyl 4-hydroxylase subunit alpha 1)
- MED13 (mediator complex subunit 13)
- RPL28 (ribosomal protein L28)
- MX1 (MX dynamin like GTPase 1)
- TAS2R14 (taste 2 receptor member 14)
- SERF2 (small EDRK-rich factor 2)
- VDAC1 (voltage dependent anion channel 1)
- PFN1 (profilin 1)
- DENND4C (DENN domain containing 4C)
- GAB2 (GRB2 associated binding protein 2)
- RLF (RLF zinc finger)
- SDK1 (sidekick cell adhesion molecule 1)
- VGF (VGF nerve growth factor inducible)
- PPP1CC (protein phosphatase 1 catalytic subunit gamma)
- H1-0 (H1.0 linker histone)
